Organism: Homo sapiens
Source: Harmonizome dataset LINCS L1000 CMAP CRISPR Knockout Consensus Signatures
Set type: gene perturbation
Association: gene-gene associations by differential expression of gene A following perturbation of gene B
Measurement: gene expression by L1000 assay

Increased expression (249):
CXCR4, CA2, CHP1, ID2, CD200, KLK10, RGCC, DACH1, CXCL9, AOC1, SPINK4, WARS1, COG2, ZDHHC6, ID4, EIF5A, RHOB, NDFIP1, MRPS28, CXCL10, REEP5, TMEM176A, KLF2, LCN2, CCNC,
IFITM1, IFIT1, GLOD4, CFI, SRSF5, SERPINB1, TCEAL2, ZFAND1, GLO1, TNFSF10, GPR37, POLE2, KLK6, IFI44L, RFC5, HSPA6, SELL, ABLIM1, CD27, CHEK2, EVI2A, EEF1D, P3H2, HACD3, IFI27,
AK4, CEACAM1, SHTN1, TOX, LSM5, RIDA, CD2, RPL26L1, GATA6, CD52, RAD23B, TMEM176B, TSPAN5, TOMM20, S100A10, SERPINI1, ETNPPL, PI3, CRABP2, ESRP1, GALNT6, VSNL1, VTCN1, IFIT3, ALDH2,
GPX2, AQP3, RPL36, CIRBP, TAGLN2, SAMHD1, CRIP1, EPHB2, PGGHG, ENC1, PUF60, PPT1, MRPL19, SRSF6, MMP12, IFI44, RFC4, TTC1, PTP4A1, PTGDS, DKK3, CNBP, IMPA1, MOCS2, SLC2A3,
COPS5, TPM4, MRPL22, ADH5, ISG20, MSN, MRPL13, RPL36AL, DEPTOR, NTAQ1, LCP2, SLC25A46, ARHGEF3, ANAPC13, CD14, FOXA2, NDRG2, TLK2, CCNB1IP1, PDIA3, ASNS, BET1, PLAUR, SLC25A13, CXCL2,
RBKS, TEX10, GABRB1, ADI1, EIF2S2, SH3BP4, DENND2D, CD8A, CDCA4, HNRNPH1, RIMS3, RNASE6, YWHAZ, CD69, TADA2A, NAV3, CCNG1, ARID4A, DNAJB6, DAXX, ATXN10, BABAM2, UBE2D3, PPP2CB, COX7A2L,
KLHL9, YIPF5, CXCL11, RMND1, PRSS8, GDPD5, CREM, ARHGAP15, TSPAN31, SNRPD1, SRSF3, LYRM4, ASH2L, PRKCQ, ARPC3, SCO2, UFM1, CCNE2, UBE2V2, SPINT2, MYRF, HSD11B2, NIPSNAP1, NREP, HIGD2A,
SKIC8, PEX2, MAT2B, SRSF7, ITGA6, MRPL33, CHCHD7, RBM3, RNF14, NPM1, TRIM22, RPS5, CLCA1, CX3CR1, GLIPR1, BEX3, REG1B, NEBL, EXOSC8, EIF3H, CNTN1, GMFG, HPRT1, GPN1, ARPC1A,
PGBD5, GIMAP5, CALML3, SLC25A14, SEC61B, TRIP6, STC1, PARL, STAT4, SOSTDC1, MSMO1, APOC1, GRB14, TCN1, TCEA1, CCT4, C8orf33, VPS28, COTL1, IL16, TFF1, MAFF, SSBP1, MED28, FMO4,
COMMD10, MRPL18, CEMIP, TARP, SARS1, CORO1A, SET, VPS52, DDIT4, CRK, NHERF1, UQCRB, CAPZA2, DNAJB1, LTB, CCT5, HAT1, DPYSL3, LST1, PFDN1, COMMD9, PEA15, DDX39A, CRYL1

Decreased expression (249):
GAPDH, NFATC3, APOD, NOTCH2NLA, CYP1B1, POLG2, SPOCK1, ANPEP, KRT7, FLNA, DPT, CD9, FABP4, FHL1, MFAP5, AKR1C1, SOAT1, PDGFC, ZBTB16, SCAF4, ABCC4, MGLL, KYNU, PPL, RTN2,
EEF1A2, AKR1C2, AGR2, CRISP3, OPN3, ANKRD10, IGLL1, NPIPB3, SYNM, G6PD, CLU, GSDME, GOLGA8A, GREM1, PBX1, KLHL21, HLA-DRA, MCOLN1, GAS1, CYP26B1, KANK2, MAGED1, MRTFB, SLC24A3, NBPF10,
MAPKAPK2, TIMP3, MAGEA3, NEAT1, ADO, ADAM9, GOLGA4, REV3L, CDKN2C, SAP30, TGFBI, PDGFRL, EMP1, ASPN, PKD2, AXL, ZNF217, IGFBP6, SRPX, WASF1, SCGB2A2, PLPP1, VAV3, CEP350, SCGB1D2,
CHD9, NFAT5, GUSBP3, ATP10D, SLC26A2, FSTL1, TBC1D8, BIRC3, DTX4, AHNAK2, LCP1, PFKL, XYLT1, SLAMF1, AGRN, IL18, DKK1, IARS2, ZNF551, IGFBP4, PTP4A3, TAGLN, MITF, PLXNB2, HLA-DRB1,
CALD1, CLIP2, STK38, SEMA3C, TMEM131L, PSCA, CD58, AFF1, LGALS1, RPS6KA1, SEPTIN10, SERPINF1, VDAC1, ZBTB20, PDXDC1, MGP, CAV1, SAMD4A, NOTCH2, IGSF3, TGFBR3, SLC75A1, B4GALT5, OLFM1, EIF4G3,
CRIM1, RAPSN, MEST, PPARG, SACS, DES, ACAT1, JMJD1C, ACADVL, SYNGR3, FAM50A, ZNF318, ELF2, CAMK2N1, PLA2G7, HBB, IRF4, HTATIP2, MICALL2, ZFP36L1, SFN, ARHGAP17, MATN2, KMT5B, TOP2B,
ROBO1, ACKR1, ZNF185, DMXL2, AKR1B1, CTSK, TRIO, GLS, SEPHS2, SLIT2, PHIP, ARNT2, NSDHL, CROCCP2, THBS1, ATXN7, CCDC88A, NCF2, NDE1, ZMIZ1, TP53I3, SACM1L, ANKRD36, TFRC, CD19,
PLCB3, TCL1A, UQCRC1, TPM2, PTK2, C14orf132, ZNF586, BANK1, MEIS1, H1-2, COL4A3, ATP11B, RABEP2, UPK1B, DMD, CHN1, ID1, GNA11, CLGN, DEGS1, L1CAM, CASP2, ADARB1, RAB9A, S100P,
PDPK1, GBE1, MAOA, ZNF224, MTCL1, CYP1A1, SDC2, TUT4, CDK13, MYH11, RSF1, POSTN, INPP5A, TPP2, PAX5, CDK19, AKR1C3, SOBP, ATP2A2, CXCL6, TCF4, PMP22, PKD1, GFOD3P, SEPTIN6,
NLGN4X, IL1R1, FOXE1, ADNP, CTNND1, TCAF1, ATMIN, ALCAM, JAK1, MEOX1, TMEM43, SLC39A6, COL15A1, CXCL5, C3, CITED2, ANKRD11, KAT2B, KRT19, CLEC3B, FADS1, TBC1D9B, SPG7, SLC35E2B

Set: USP19
ubiquitin specific peptidase 19.  (NCBI Entrez Gene Database, 10869)
Link: https://ncbi.nlm.nih.gov/gene/10869
